Organism: Homo sapiens
Source: BioGRID ORCS
Library: SAM v1 (Zeomycin) (CRISPRa, activation, SAM (NLS-dCas9-VP64/MS2-p65-HSF1))
Format: Pool, positive selection
Genes scored: 23044
Analysis: Log2 Fold Change (L2FC)
Hit criterion: Score.2 (p-Value) < 0.01
Study: Ramaker RC (2021), PMID 34049503

Hits (2985):
CYB5A SLC6A2 HOXA13 LINC02870 COMP TRHR SUSD1 OPN3 HARS2 ARHGEF19 POLR1D PRSS3 CHD4 TMA16 SIN3A FZD3 METTL18 USF2 CUL4A AMOTL1 TAS2R14 ZNF707 SPEF2 HTT TXNDC12
RGS4 DCUN1D1 POMC PFN4 HMGN5 ZMAT3 TP53BP1 MICALL2 LEUTX LRTM3 SQSTM1 PRSS8 PARG CRBN APOC3 PRR36 RGS3 E2F1 PRPF18 LIPT1 TARBP1 ZNF780A CDKN2A NARF B4GALT2
PIGM SH2B3 TMC1 NREP NSL1 DIPK1B GEMIN6 FCGR2B C9orf72 EPB41L1 MAFK NKX2-4 IPO7 CRABP2 ZMPSTE24 WDR76 ASGR2 MGAT4A CA12 RPL14 STARD5 AXDND1 ACP5 ADM5 SERP2
USP11 SLC12A6 PNOC ST8SIA6 AAMDC GPR22 RAB33A PDE6B IMMP2L TTC3 MEAF6 DDB1 NPAP1L LPXN TFPI2 SCGB2A2 ZC3H11C PRDX5 MED13L IGSF5 TMEM234 ZNFX1 C1QL2 RLN1 SDCBP2
FAM167B GRIP1 SI HEPH AGL SEC16A ALDH5A1 C2orf42 POU4F1 UBL5 INO80 CDC25B SLC7A4 MRRF HRH1 CSF2RB INSC ENPP6 ZNF177 GPR137 PDE11A SLC11A2 KRTCAP3 SMAGP SEC61G
MPST NUDT2 FAM32A BEND2 OSGEPL1 WEE2 NBPF1 GRIK3 MAP7D3 NSUN6 RAVER2 KRT36 DPP7 PEX3 PABPC4 PGP AMPD3 PCDHA12 ZNF45 NFATC3 THNSL2 ITM2C LRRTM1 HORMAD1 KLHL7
ARNT2 GJB3 FAM53B KLK10 APBA1 SAT1 SNX21 RAET1G KRTAP1-5 PI3 POLR2G AFG2B FBXO44 GP1BA ASB14 PIPOX ULBP3 BCKDK RGS13 KRTAP19-6 RRP7A RASSF1 SLC3A1 CATSPERB LUC7L3
OPN1MW2 S100A6 OR2T10 SP140L COQ10A SPATA21 PORCN PDC KRTAP13-2 NASP MRPL39 AKR1C3 KYNU ZFHX2 PRKAR2B POLR2L C8orf34 CENPE OR2W1 SHOC1 CTDSPL2 RAB40C GATA4 ABHD14A RERE
HEATR9 TNNI3K ERLIN1 ACLY CEBPD RLBP1 FOXA2 IL1RAPL1 FAT3 IQUB TAP2 AQP7 TIFA HNF4A GFI1 MBOAT1 NOP56 ZIK1 GKN1 C7 HEXB OTUD5 GIMAP2 MYOZ2 ZNF324
BTG4 CCDC140 RHBDL1 TMEM253 OGFR METTL4 COMT LYPLAL1 GALE P4HA1 IGDCC3 ROBO2 USP43 EPM2AIP1 SLC35A5 PDE4A PAX7 GPRIN2 ANP32E CHAMP1 SLC2A11 MMP16 OR10J3 SMU1 SLC34A2
SLC22A3 DEFB130A EDN3 TTK ITPKB CYP11B1 WNT9B TMEM184B TAS2R38 LYPD6 TP63 FOXD1 TMEM119 AMH KRTAP5-11 RNASE12 EHBP1 DBNDD1 ARID2 APOA4 DENND4A HIPK4 ARHGEF10L NGB RAPGEF4
CCDC57 PCDH10 EIF2S3 ZSCAN22 SIRPA MAGEA4 GNB3 KRTAP11-1 WWC3 DHDDS OR10R2 UGDH CD36 EIF4G1 TAAR2 ZNF358 UTS2 HCCS CPQ SACK1G NR4A1 MRPL15 IRAG1 CES4A CACNB3
MON1A GNAZ UBR7 NKIRAS2 SLC19A3 GSDMA TPD52L3 MOB3B ATP6V1E2 CCDC175 ZNF557 PDAP1 C20orf203 CTSA MCRS1 NR4A2 MATCAP2 TGIF2 STXBP4 TADA1 INKA2 TMCC3 ARHGEF3 COL1A2 CCNI2
EPB41L3 ZNF382 PPIAL4D ELL3 HYAL3 TOR1AIP2 SLC30A7 P3H1 TMEM121B ARL4A KCNJ1 ZSCAN5B SYT6 PSME1 RGS10 MCCC2 IFNA16 MAP3K7CL ANKRD18B SLC4A11 ATP13A3 MCM5 TTC39C EIF2B1 MEF2B
NT5C1A CDX4 MRPS5 RPL10L MPV17L2 SDHC MED14OS ALPK3 PDE5A RGMA SLC9A8 DHRS4L1 SYPL1 PEX12 HNRNPM NYNRIN PLXDC1 CADM3 DEFB135 PRKACG ZDHHC23 EIF4E3 SGSM2 RPS6KA5 CHEK1
CARHSP1 OAF HSPA6 RAB40B AQP5 TMED9 PIWIL2 EMC10 ATP5MJ HOMEZ BRICD5 CD160 EPPIN-WFDC6 NEDD4L DST C22orf23 ZNF48 ZNF329 AQP1 SCAMP2 C1S TNFRSF8 MOG WARS2 IFNA17
PALM2AKAP2 VMO1 GPATCH1 C4BPB CRYGC OAS1 PIM3 PLEKHG5 NFKB2 WDR53 MRPL49 SFXN3 HMCN1 USP46 TIMP3 SLCO5A1 LILRB1 EXOSC5 SPDYC RALYL NME4 CELSR2 COQ8B SACK1F ZNF804A
DHX57 LRP1B NUPR2 RCAN1 ARHGAP10 MECR EGFLAM ANKRD50 ZFP69 CARF CACNG8 TADA3 TM2D2 DMTN HDHD5 ARHGAP33 STOX1 PLEKHA1 ST20-MTHFS CHCT1 SLC40A1 SIPA1L1 TERT ATP12A ATXN7L3B
ALG13 TDRD7 CLK2 SAMD7 HEMGN BMS1 BRF1 RAD1 SRPRB TGM2 NR2F2 PRKCSH RABAC1 RHOT1 CAPN10 DNAAF1 ERP29 LOXL3 SDK2 ANKLE1 MAP3K2 BNIP2 MAP3K8 NTMT2 TMEM91
ITPRIPL1 RAB17 C1orf216 BMPR1B ZBTB18 AMOTL2 CCDC86 OMP GNG12 SLC38A4 FGF12 MAB21L4 DTWD2 DSEL GMPPB LCN15 RALB DPPA3 GABRR1 CASP8 DOK4 SAGE1 SPATA25 SSX4 LCE1B
CHKA SYT3 DTNA SST SLC15A3 SMARCA4 OSER1 MSANTD3 PLA2G2D ACER1 FOXP4 TAS2R3 RALGDS WDR44 OTOR UNC5A WDR24 OR5H15 FUNDC1 CCM2 OR51D1 ARL6 SAMD4A PCP2 AVP
TBL1XR1 NSD1 EFEMP1 LHFPL6 ARSB MED30 SOX13 TRPM1 PGAM1 TOP2A TMEM51-AS2 HFE TMEM25 AGPS FGFR1 CXCR4 LGI2 ZC2HC1A CT45A7 GLI3 B4GALT7 HPSE PIK3R1 PIM1 FGR
OR51V1 PPP1R16B LIMS2 SMC1B SH3GLB2 BECN1 WIPI1 RALY GAPDH TMEM139 TBC1D17 TMEM97 ZFP42 LYPLA1 S100A7 CPEB1 GSTT1 BOC KCNQ3 ARPP19 CFAP161 RPP38-DT ZNF75A WDR55 FBXO7
NPNT GTPBP1 SLC6A1 HGF SPATA7 RNASE10 RPL7 PINK1 CCDC40 ABR CAP2 PLEKHA8 LONP2 CSTL1 TEX101 GSDMC SLC39A11 AGBL4 SLC22A9 CALN1 TLNRD1 ARPC4 THAP8 TRIQK NBEA
RSAD2 C16orf89 PTBP2 MIS12 RPAP1 KRABD3 RAB11FIP4 TEKTL1 ALS2CL AGPAT3 RNF180 ARHGDIB CDT1 KMT5A DENND5A HDAC2 ATG13 MPDU1 RFK KIAA0513 SOCS4 SERP1 DEGS2 SVIL TRAF5
TBX22 LRRC75B CDA RNF182 HINT2 STYXL1 ARC PPP2R3A CXCL14 RDH8 EIF2B5 LIMK1 HEATR5B ITPRID1 DGKE OR6C76 GALK1 EFNB3 STAT5A TRIM9 DDX19B BTBD19 CCNB1 LRRC28 COG1
C9orf163 CREB5 NUCB1 ACVR2B CCDC172 MID1 CXCL13 TRAPPC3 IDH2 CPTP C12orf71 ADGRL3 LAMA3 SPACA5 KCNJ4 HS1BP3 LYSET KLHL13 UGGT1 IQSEC1 WNK2 ARRB1 CFAP263 TFEB ATF3
GRAMD2B SLC16A8 GPR143 VOPP1 ACTN2 DBNDD2 IL1A TMEM235 STX4 CLVS2 AKAP12 WASF1 PCBP2 DDX6 CCDC159 EP400 OSBPL9 NRXN1 CACNA1S TTLL3 ZNHIT3 OR51F1 ZNF436 CHGA IL38
ADGRG1 P2RX2 MRPL13 RTP2 NOL12 HBM NM_001012321 PIGX DOCK1 KLB TMEM125 KIAA1191 NADK2 STEAP3 SEMA5B CDH7 OR2T1 PSMG1 SMIM3 ESCO2 SLC16A5 SEL1L2 FOXO3 OR5K1 EIF4A1
TERF2IP GPR25 CYTL1 PHF8 SLC25A27 GMIP ADD2 RSPO1 CABYR POU5F1B TSPAN15 KIF3C ZNF584 TADA2A ZFP37 VENTX LSM6 EMD RGPD2 TPSG1 EPHB6 RAB3IL1 RPS3A DIXDC1 PHACTR3
CMYA5 ITGA8 CHAF1A NPDC1 CFAP92 PRCD IGFN1 PAX6 TBC1D3F DNAJC21 UFL1 POLR1C PEX5L TUBD1 PRICKLE3 PRORY OR52A1 WDR38 ADGRA2 OR10AD1 ADM2 MARK4 ACR OR8B4 VCX3B
TM9SF1 FNBP1L FMNL2 TRABD2A EPDR1 C4orf51 FBXO34 CST5 ANO5 MADD PTPN7 FUZ CCN1 PPP4R1 CHODL UNC93B1 DCAF8L1 ZNRF3 FIMP1 MSRB1 POGLUT2 SHTN1 SLC45A1 CARD6 TCEAL9
USP25 MPV17L TCHHL1 NPTXR ADAT2 NXPH1 ZNF812P C1orf53 RNF32 CFAP90 SREK1IP1 PRKAR1B SERAC1 CWC25 SMCO2 ITFG1 ANKLE2 OR9I1 MORC4 TCEAL6 SLC26A1 E2F8 RPL35 LRRC58 LY6G6C
MANF GTF2H2 PTPRQ SNAP91 LSM5 TBC1D3H NIT1 OR2V1 ZNF229 LAGE3 ZBTB20 WFIKKN1 MTFP1 ZDHHC5 TAB1 CDK10 UBE2G2 AREL1 IFNA2 B4GALNT2 RIMKLA LOC100289561 SLC25A37 HHLA2 MKS1
WAS TMEM213 KRTAP19-7 MDC1 DDX20 BEX3 NTNG2 CIAO2B CZIB CHD8 CKAP4 MTNAP1 YIPF6 C14orf93 RAB4B CENPV LYZL4 SERPINB7 TRIM35 ZNF778 EXOC1 FCRL2 KRTAP6-2 NMB PODNL1
SPOCK3 CCDC77 ALDH3A1 LRSAM1 ATP5PF ZC3H14 SHISA7 RHOH OR5A1 CDYL TSPAN4 NCDN ZNF648 TBX15 XYLT2 NPR1 ZNF222 CDX1 STX2 CPLX2 RPL17-C18orf32 AMER3 CDCA8 NRTN PCTP
ZNF2 HMGB2 HNRNPH1 TPRN DGKZ CPT1A PLA2G12A STARD7 PCDHB12 DPF1 MOBP CAMK4 ART5 LTBP2 MRTFA SYNPR RPL27 ZNF101 PLCB2 CD177 RNF148 PPM1D CCDC134 CENPQ SLC5A10
BATF3 SRARP DAAM2 STT3A NPY4R GPR149 ZNF761 RAB6A ARIH2 OR4N4 OSBPL10 CHRNB2 RCBTB1 TSPAN10 UQCC5 UCP3 MUC5B C2CD4A FUS TARS1 PYGO2 GNAI3 CAPN8 AADACL2 CNTD1
ARHGEF38 OR6F1 KRT17 VEGFC PLEKHA5 NDRG3 UNKL GALNT13 C2CD4C PTGR2 CHN1 HECW1 GABPB2 PSG4 LINC02876 TERF2 ELOVL4 RNF145 RRS1 IFI30 POLB OR7A10 NUP210L LRIG3 PLP1
WWC1 CLPSL2 MGAT3 RBFOX2 LAPTM4A BRCA1 SPTSSA GPX1 LCE2A SIGLEC9 UBN2 NOAZFP CRH PSENEN PADI3 SCAF1 KCTD2 ZCCHC14 VPS26B URI1 CHSY3 SESN3 DHRS7 ARL14 MSRB3
BCKDHA CDKN1C C20orf202 TRIP13 GAREM2 GPS1 CNOT2 CBX6 SELENOF UFSP1 ABCA6 RBM24 KRT81 DHRSX HTRA4 LY6G6D SCRN1 ZDHHC20 CD2BP2 CBLC SPON2 SLC35A2 PELI3 FETUB TBC1D19
TOMM40 SERPINB2 CCDC28B LTK FMO1 C20orf173 ZNF600 IRS2 STRA6 APOA2 FAM161B RBFOX1 MROH6 MORN5 PRAMEF12 C9orf57 PCMTD2 RCHY1 OR2H1 NEIL1 DEFA3 RAB33B ZFYVE27 FOXD2 GFM2
OR1A1 SPHK2 ST6GALNAC3 TMEM134 SMYD4 EDARADD GBF1 SNAPC4 C20orf141 HCN1 SCAPER TDRD9 DAP SERPINA1 MAP3K5 MASP2 UBXN6 CCL26 GNA15 RAB3B YEATS2 SLC28A2 CUX1 MIDN RUNX1
ZNF408 DNAJC27 LANCL2 TPTEP2-CSNK1E FABP9 G3BP1 ZC3H12B PTBP3 CACNB2 ZNF169 KCNA1 NME1 ZP3 PTH1R PGF SLC16A3 DSE MFSD11 STARD6 EXO5 SCN3B SH2D1B OGN RSU1 NAP1L5
MYO7B TBX1 SHBG TCF4 SLC7A2 SYNPO RNF214 TYSND1 CTRC DLAT PRR3 VRK1 CHRNA1 TAC1 HPS5 TRIM58 SDC4 AZIN1 CENPM ZNF569 ATF7 GLMP ALLC SIRT1 PRR5
FGL1 CARNMT1 MLC1 DZANK1 CDH22 ACTN3 DDX17 PRELID3A ZNF781 LENG1 CALHM1 AGAP2 ZNF446 TNFSF13 N4BP2L2 OR52E4 PRKAG1 ZSWIM3 TCEAL5 IMPA1 MAP2 KCNA2 UBE2D2 CFAP206 HSP90AA1
FDPS SPATA9 GJB6 GRM4 DEFA5 ERVV-1 NFS1 SULT1A2 UGT2B10 ARL5B TRO RRH SPART SEC22A LCE3B SOX4 ZMYM3 RNF225 COL4A6 CCDC127 CC2D2B ZNF852 TBC1D24 ERVFRD-1 ADAMTSL3
ZFTRAF1 RSPH14 DHRS1 ZNF518A PDGFRA PPP1R12B BEX1 TEX50 HBP1 HACE1 PIF1 CARS2 SMARCB1 JARID2 P2RY6 HAGHL BBLN ZNF444 A2ML1 GRIN2A COQ6 GC SERPINF1 BEND4 RFPL2
ODAD1 SNX10 SLC4A7 LMO7 LPIN2 HS6ST3 CHPF2 ZNF384 CFAP57 NSMCE4A TCAF1 ZBTB3 C10orf105 URGCP ATP1A1 ASTL TMPRSS13 KRTAP5-4 TSPYL5 SPX LIPT2 PHOSPHO1 DCUN1D2 CTSH ZNF462
TLCD2 BTBD8 PUF60 DEGS1 PBLD TEX264 HIGD1A BAZ1A NUFIP1 NETO1 PROSER3 PDS5A TSEN34 GRAMD1B MALT1 OPRL1 HTR1E CYBRD1 USF1 GLYCTK C3orf36 CAMLG FGG GLRB KNOP1
ANKRD13A MMUT ATXN7L3 ZHX2 CFAP47 NR6A1 CD63 CCDC88A SH2B1 CALCR ZSWIM2 SGO1 FGF20 GAS6 TRAPPC3L UMOD YWHAZ GALK2 TOR4A SEPTIN5 TNS3 GABRA2 GIPC2 ZFYVE26 MRPS16
SEPHS2 TMEM87A VRK3 CIMAP3 NOTCH4 TRPM3 DARS1 ABLIM2 ARHGEF33 FOXE3 ANG MVK GSPT1 MTFR1 KLK11 LRRCC1 RAD17 CCDC39 YIF1A TEX35 B3GALT5 TRIM17 ENPP5 STIMATE ATRAID
SUCLA2 RSRP1 ZNF205 P2RX3 USP30 RASSF2 SSH2 MINPP1 SECISBP2L OR6C4 LCN8 ENG RUBCN TAS2R9 MRPL34 BPTF CHEK2 SLC49A4 DEFB131A PML NLGN4X MFSD8 P4HTM HADH CNNM2
HLA-DQB2 ZBED1 TRIM61 CCNB3 MEGF6 KCNIP4 MYBPHL CCSER2 RPGRIP1L PAEP PPP2R5A H2BW1 ZBTB42 CLYBL PPP6R3 ATP5MC2 APOB PMP22 CTTNBP2 POMGNT1 MARCHF4 PLBD1 AP4S1 CDH13 CHRDL1
ARMCX3 ANKRD65 ATP5F1A AURKC LRMDA C22orf42 RTBDN WDR89 TGFB3 ADGRL4 JADE3 MYH7B DOHH FGD3 RPL15 CHUK CCDC136 ZFP28 EFCAB12 ZNF479 PHF23 PSD CYP1B1 DOT1L SYNPO2L
MT3 CREM HIPK1 LMBRD1 MED24 TLE3 IMPG2 APBA3 RABL6 CHMP2A CAMKV CST9 SLC25A33 NFATC4 ETFBKMT KAT6A TVP23C ZNF71 STK24 NECAB1 STX1A ZBTB41 CHCHD3 WWTR1 ACTR5
VAT1L SERPING1 FANCE MEFV DLX3 RBM15 ZNF275 CLCN6 SDSL OR4A15 GDNF MYO18A TDP2 MTHFD2 TCF19 C1QTNF1 SIX6 ACP4 KAZN MARS2 CDK9 SELPLG TMEM130 IL2RB HSPB8
CIAO2A NLRP11 OLFML1 OR4C16 SIRAL2 ZFP64 EEF2 MDGA1 HTR3B MARS1 GGACT NSUN7 DPH1 MCM8 OTOS AGBL3 EFCAB11 ARHGEF2 CAPN2 PRSS46P OCIAD1 DDT TRIM41 OXCT1 CD38
RALGAPA1 ADIG ERCC8 GRK3 CNGB1 GCLC PM20D1 KCNJ9 DMKN UBASH3A RGS21 KCTD1 PI4KA ZKSCAN4 CAMK2N1 BCCIP TMIGD3 NEMF IL7 KIF12 MYCT1 CCNA1 GM2A SMAP2 MYL12A
FAM234B NTAQ1 HECW2 OR8B3 LIPJ MMP20 CSAD H1-5 AHSP TGS1 ABCC6 OR4D9 BDNF YAE1 ROPN1B KLC2 TMEM204 SLC17A2 CFAP418 PTK7 CSRNP3 CTH PLAAT4 CGNL1 IQCF1
LINC01588 ST6GAL1 ZNF561 ZNF292 MEGF11 RAPGEF3 MGP HEATR4 ARHGEF9 DYRK1A SYNJ2 HNF4G SUN2 GARNL3 FER1L5 RNF13 DDX50 SEZ6 BCL2L15 ASMTL BRD3 WDR83 PRIM1 PRDX1 MCM7
BALR6 WNT5B RGPD5 DYDC2 FNIP1 CCNH ESM1 TECR TNFRSF19 TMEM252 RPL9 PLEKHH3 DUSP14 EIF4G3 HDLBP ANKRD13C-DT DNAJC25-GNG10 HLA-DRB1 OSGIN2 KLF5 GPAM ZSCAN5A SPN OR5M9 SPAM1
SUCNR1 EIF5 LRRC19 MRPS34 TMEM200A OSR1 CSTB PTS SFTPA2 SLC25A24 ZNF622 ATG3 RAB38 STEAP1B CHPF GABRG3 GPSM1 APMAP ZNF215 MFGE8 BTBD6 LRTM2 UBASH3B ITPRIP TTC36
M6PR IRX2-DT PARS2 SACS SCRN3 DIP2B NHSL1 FZD7 UBE2D3 CGREF1 SPMAP1 ZFP36 RENBP OPN4 FCHO1 CTHRC1 RIPOR2 PPP1R8 GPX8 TRERF1 TIMM50 TBX10 CLDN16 HTR1B TRAK1
BOLL ADRA2B PDE12 RFC5 YJU2 FSD1L PCDHGB7 KLK8 PHLDB2 HSD3B1 TAF5L KMO TMEM70 OTOP1 XRN1 VAV2 POMGNT2 TBC1D20 RAP2C NYX EML4 PPAN-P2RY11 SEMA4B MDH1B SPARCL1
DDRGK1 FAM3D INPP4A TBC1D10C HDX PHACTR2 NCR3 SPEN ADAM2 CYCS ST7 CHMP3 CMPK2 TNNC2 SPTBN2 IFT25 CXCR1 MXD4 HENMT1 ZNF26 LUM SNX12 APOBEC3F CLCN5 KRTAP12-1
HM13 RUFY1 IL4I1 TFAP2A CNRIP1 SPATA31J1 PRKAG3 MITF RBM26 SNTN CLK3 RRM2B GJC3 HYI ZNF440 OR1L3 DCUN1D4 LCE3C CLXN FAM204A NR1H3 DNAJB5 CD34 PLET1 CRACR2A
EIF3M IGIP HNRNPA1L2 RPS27A SLC24A5 RAE1 ACADM NEK11 SLC22A11 ZNF791 COMMD7 TPP2 SNORC SPINT4 ZNF267 CYP1A1 P3H2 CD300A OR52M1 TSPAN16 ANKRD27 IL3 AARS2 FGFR2 IFNGR1
PAK3 TRIM72 RPS8 NOL9 BUB1 ZNF837 CCDC63 FRMD3 SECISBP2 COL6A1 CHRNA5 IFIT2 TK2 PRR15 LTB4R CDCP2 TMEM183BP SYNJ1 CCDC28A GAS7 FANCC ISOC1 PDHA1 HOXA1 HSPD1
ATP6V0B ZNF100 LINC02897 PTP4A2 UPF2 ZNF248 PDSS2 PRELID2 PER1 MRO SLC36A2 AMHR2 TRIM7 NM_001282323 PGLYRP2 CDK2AP2 ADGRG5 FNDC1 UBE2F PRELID3B LAMTOR5 TMEM38A XCL2 MYO1B ELF2
MAP1LC3B FGF13 GORASP2 CDR1 YARS2 THAP11 AUTS2 ZNF511 KNSTRN TBC1D8 WDFY2 PIGW ST6GALNAC6 IDH1 MEIOB NTM ABCF2 TSPAN6 UROD NBEAL1 BSCL2 NRIP2 ATP11AUN ANKRD11 SLC16A7
FDFT1 ANKUB1 ENPP4 EFNA5 ARHGEF28 FLI1 MIA3 ISG20L2 KRTAP5-5 GNL1 TMEM39B EPS8 UNC13C CEBPB RPL36 WASHC1 OR5C1 SPSB2 MPHOSPH6 PCBP4 JADE2 STMN3 PLEKHG4 TTC34 ATP1B3
THSD4 AOPEP STAP1 XRCC6 OR2G2 MC5R KRTAP5-8 VIPR1 ARFIP2 TCAIM TERF1 GLTPD2 SEMA4D ABCG1 TMEM17 CABIN1 NDUFAF5 GRK4 CDK5RAP1 H2BC3 GMPR2 CEP290 PRR23E AMN1 SLC4A8
TIMM23B UGGT2 ITGAV CD53 TEX44 LYRM2 NICOL1 CLIC6 CDRT15 KCNB1 ELAPOR1 USP54 NOL3 HMGB3 PDPN ZNF136 OR2D3 PARPBP C5orf46 WDR45B ATAT1 CELF6 ICAM1 LMX1B NEXMIF
RAD54L KCNK10 RMDN2 CHST8 LRRC14B NR5A1 OR6Q1 CECR2 PPP1R21 ASB1 KRTAP29-1 DDX21 FOXJ1 ETV1 BRDT AQR NLGN4Y PDCD4 NEURL4 CCDC158 PPP1R16A SLC35C1 RTN1 PRDM9 RARS1
TRDMT1 ESRRA OPRPN CFAP126 SMARCD3 ELAPOR2 FEZ2 ABHD1 PPP2R2C ANO1 RPL17 DSG4 SLC27A2 PTK6 DNAAF3 PRIMPOL DCTPP1 EGLN3 CACNG7 DMC1 GPR85 CDK1 ZNF790 THAP2 EGLN2
LRP4 FBXL18 PLAG1 CCDC92 RTL5 LZTS2 VEGFA HTR4 MMP12 KRT222 OC90 CYP3A5 RNASET2 YEATS4 TMEM175 C5orf22 PLIN4 VRK2 PLCD4 TOP2B PRPF38A DNAL4 KRT8 NCK1 CTNNA2
GPX6 CDC14A KCNH4 TBPL1 KIRREL3 MGAT5 LCAT PRPS2 MAP4 NRXN3 ACVR2A LLGL1 DEFB4A TG SLC18A3 NTMT1 PPP6R2 FLRT2 PIK3R5 NR1I2 XRCC2 MYO10 ARHGAP19 CD70 TDRD10
ADM CPB1 GUSB AK7 ELP5 LMX1A SYNGAP1 DDR1 RPS6KA2 CCDC12 CARD8 SLC25A2 PODN HOXC4 CARD18 IKBKG HLA-DRB5 ARK2C SLC25A6 PTPA CEP70 OMG PTPN3 ZNF174 ADGRF3
PCOTH SNCAIP SF3A1 NALF1 KLLN ARMH3 RABEPK LAD1 ATP1B1 FBXO16 CHRNB4 TEAD3 DAGLB PSKH1 SIGLEC7 CAMP TFCP2L1 DOCK10 ALX4 ATP6V1H LRATD2 CHRNB1 CMTM4 HSFX2 XPC
CALD1 NFIX CLEC3A RIBC1 FBLN7 ZNF345 SMAD4 ARPC1B PPP2CB ADH7 ATP6V1D WASHC3 MRPL17 HK1 TMEM219 ZDHHC12 SLC2A12 NFYC FCRL1 POTEB3 MARF1 HEBP1 PBX1 C1orf146 NKX2-6
LINC02694 CRYM TBC1D10B PEX11B DIO2 DOLPP1 SLMAP CPEB4 RWDD2A AADACL4 CCDC102B LCE3A PCDHGA2 ADGRG7 MOCS2 PRKAA2 MSRA USP2 PKD1L1 SLX4 PITX3 SPCS3 POGZ EPB41L2 TMEM63C
F9 AGGF1 OAZ1 MUC22 DMXL1 WDR35 CALML5 CHST6 SPATA12 DMAC2L SETD6 ARG1 SRSF5 ACVR1C PDXP APOA5 MYO5C TMEM65 FOXO6 FAM180A AFF3 AP3M2 LONP1 TRIM40 PNKP
CASS4 APOE KANSL2 LRIT3 SAP25 IFI27L2 PLPP2 LINC02907 PLPBP RFC4 DVL3 NDUFS1 PRR30 NVL CCDC121 MYOG SLC26A6 LRRC40 ADRB3 PRM1 LRRC36 TPSB2 PKIG SS18 RLN2
S100Z COMMD6 RNF138 CCDC117 TPX2 OR5B3 PHACTR4 TRIP12 PIANP ZNF497 PPEF1 SRSF1 ZBTB49 PDZK1 NUTM2G ID2 DDIT4L COBLL1 LYST RNF38 YY1AP1 FAM241B SSTR2 LDHA EIF3D
SBK2 SCAND3 IFT46 MPP2 MEOX2 SDF2 GATD3 CHN2 RNPEPL1 HTR1F R3HDM1 DCX ACTMAP MRPL20 MRTFB UBE3C OR52R1 SLC12A8 MEA1 EGR4 PPP3R1 TMEM178A LINGO2 OR2B6 ZDHHC14
ZNF529 NOP16 PCDH15 SDC3 SYN3 RNH1 VPS26A CAPNS2 TMEM94 BATF2 CNTROB ODAD4 HERC6 ANKRD35 ODC1 HMMR BRD2 DPRX PCDHA6 PF4 H3C10 EXOSC7 CYP2S1 TMEM165 ZNF280A
XAF1 ANKRD12 AKR1C1 ADNP VEPH1 TSSK4 OR10K2 CA4 PHB1 CLPSL1 LARGE2 CCT6A ZNF20 ADAD1 SNCB F3 SH3YL1 TAS2R42 SAMD14 LRRC59 CYP2E1 FAM167A FAM81B NUP88 RXRG
SUV39H1 SLCO1A2 SPAST SLC25A51 BDKRB1 SNCA ORC4 MATN2 SLC45A3 CAMKK1 C11orf96 NSUN4 OR4Q3 CEP170B CDKL3 SV2B ACP1 ABHD2 BEST3 CILK1 UBC OR2G6 TSACC SMPDL3A FKBP5
GLYATL1 WWP2 PABIR3 CCDC88B NPEPL1 ITGA2B DENND6B SNX32 GRB14 CYBB MAVS KCNK15 NPB LYNX1 BCO2 UBR1 AP3B2 PAK6 HMGN3 KLK6 OR2A14 TET2 TMEM161A SEMA3C SLC26A4
PTRH2 PCDHB10 WNT9A LYVE1 ZNF398 CLC OR5AK2 POTEA PIGV MME RTN4 FBXW9 CEP19 MYH2 EGFR BEX2 NUDT5 HECTD2 FNBP1 AK1 PCDHGC5 CDS2 XXYLT1 LIME1 TEKTIP1
MCM10 KANK2 SPRED1 NBPF7P PCGF5 KCNK2 FLYWCH1 FADS2 ANKS1B LTO1 TRPM6 DIS3L TAL1 MYRIP SLC22A1 HELT LYPD3 DPP4 TTLL7 COL18A1 C16orf86 CUEDC1 XPO4 STAC2 RASSF10
CDC25C NELFCD SCIN ZKSCAN8 C17orf100 EIF4G2 ELOC ORC2 FAM107A H3C14 OR9G4 OTOA CCL23 LPO PRDM14 PWWP3B VPS18 NANOS3 DNAJB9 ACSS3 AKAIN1 GYG1 NOL4L CD300LB CDKN1B
SGIP1 BTK GALNT8 AEBP2 ANKH IL17RE NACA2 UPK1B PPP1R12A SLC30A8 COX6C ARL6IP5 MBLAC1 SIRPG AKT1S1 BLOC1S1 GABARAPL2 PI4K2A STX17 TUSC2 DUOXA2 HECTD1 IPO9 DLX2 KRTAP21-2
DHRS12 SLAMF6 LRRN2 TMEM53 POP1 IGSF1 BRK1 NUMB ASH2L FGD1 UBE2A TEN1 CFC1B ERBB3 OLFM1 NXPH2 TDRD5 TMEM106A TCTN1 TBC1D3C TMED8 CLDN15 KATNAL2 OR1L4 NIT2
EXOSC4 VSTM2B DTYMK IGSF10 GGTLC2 ZNF30 FLVCR2 C22orf39 APOL6 ZGPAT ICAM3 STXBP5L NPW LINC03086 ZNF546 EXOC2 NLRP4 PIWIL3 GRIN1 TMOD2 USP12 GARRE1 FMO5 LNPEP TBCC
ATP10A ZFP1 NPFFR2 SUPT5H CTAGE9 ERICH6 KCNMB1 HNMT CLSTN2 IL36B LEMD2 LEPROT MANEA LPAR6 PEX11G VSTM2A IFNL4 C1GALT1C1L PAF1 MSN SMIM10 PCDH1 DNMBP KIF4A SNX27
GABBR1 KIF2C PDLIM1 CDK2AP1 PRSS56 EIF4EBP2 SSTR4 CLDND2 RNASE9 SPON1 FXYD3 SP140 FBXO25 MGLL ASB2 EGR3 SLITRK1 SHLD1 TP53AIP1 LNX2 LIFR ASIP TBC1D22A WIPI2 CEACAM7
PRRT4 PRMT3 DTL NIN MEF2C FPGS EPOP SPMIP2 GFOD1 BRINP3 NPM2 PPFIA2 CDY2B LINC02910 MFAP3 SULT1A1 SMIM17 INHA FAM222B CEACAM4 ZDHHC11 FBXO31 EDNRB ARAP2 BAG1
CD248 DNAH7 RBBP8 NLRP1 SYCE1 OR2T27 APLF TAS1R2 PAQR6 ESRRG MRPL27 LGR6 PCDHA5 CSPG5 TBC1D13 CASTOR3P ATP13A4 MED19 KIAA1217 GCK CAPZB HOXB7 RIPK1 KCTD4 CAV3
RPS27 WDR87 CXADR NAA60 HYLS1 CHGB ZNF69 ACVRL1 MACF1 GLCCI1 ARHGAP21 ACSL1 CDK5R1 PRICKLE1 AK3 GTPBP2 PEX6 SP7 LILRA2 SYCE3 TMEM185A PLAC9 IGSF11 SYCE2 SPATA22
COG4 BACE2 GRHL3 RPL31 TNFRSF6B PPP1R3B POPDC1 ZNF599 POU5F1 NCLN NPLOC4 PRKD2 BAZ1B NEK2 HSCB TTC39A MRGBP CYFIP2 NEMP2 VPS72 SESN1 OR6P1 LANCL1 P2RY10 PRAMEF6
ASCL1 PACSIN1 NPIPB5 CCDC9 CEACAM8 GPBP1 C1orf226 PUS1 POGLUT1 GAB2 FEM1A GRIP2 EIF4EBP3 ZNF154 TBCA ABCC4 LDLRAD3 BANK1 MYBL1 SCN3A ERICH6B NELFB OR2M7 PRSS23 IL32
TMSB15B MCMBP H1-7 IQCF3 TBX2 BICC1 ANKAR TAX1BP1 RPUSD4 BRD9 AGMO EPG5 ZDHHC9 MAGI2 FGF1 ARHGEF4 MPPED2 KLK15 GSTM5 B9D1 SPOCD1 ERMP1 CRY1 TSSK6 FAM110D
CYP4Z1 DRC9 B3GLCT PNPLA1 KRTAP19-2 SF3A3 EIF4E IQCK PCDH11Y INSM2 ACTA2 DUSP26 OPN5 AP2M1 VWA2 IRAK3 TRAPPC14 NAA30 SPIRE1 XAB2 NRAP NME7 ALKBH4 ARHGAP22 CTSF
TPSAB1 DNAH17 ZNF74 C3orf62 UBTFL1 NM_001282503 DACT3 ACSL3 LAMC2 TAS2R10 LRRC71 ANO2 OSBPL1A IPCEF1 HAP1 LHX6 OR2M4 PSMD10 FERMT3 NAA20 MGAT4B HAPLN3 LIMS1 GART THY1
FAM168B CBS PPBP NXNL1 LRATD1 TINAGL1 TRABD ZNF311 TMEM126A FXYD7 APH1B PLK3 MAGED4 ITGB8 CAP1 NYAP1 OR52I2 DGLUCY ZNF346 GPRASP1 CD14 DNASE2 PDE4D ING1 LCE3D
CCDC157 CDHR2 PTPRN OR8B12 RAD51B BICD1 MAB21L3 H3C3 RPS6KA1 MITD1 LGALS8 LETM2 SOX6 TRIM46 MFN1 SLC39A5 TRIOBP NDUFA10 SPTBN4 PRPF38B HRG AGTR1 OR2A1 CDKN1A REEP6
KDELR1 SUGP1 SASH1 UBA7 SNTG1 FEN1 NUBPL IL22 OR4K2 ZNF385B IPO11 TGIF1 DNASE1L1 FAM217A ASAH2B STAT5B CLEC1A TCF7L1 ARTN SLA AMTN DYNLT5 ART4 ABCA12 TXNRD2
OR10G8 POU4F2 GPSM2 NMNAT2 ZNF333 NAXD LRRC14 TAS2R20 ZRANB3 ATAD3B NR3C2 HNRNPH3 NLRP10 GLB1L AMDHD1 PCDH17 TCAP RAB40A AMER1 ZNF540 RP1L1 KLF15 SLC44A4 STBD1 POFUT2
LRRC75A MUC4 KRT24 TUBGCP3 TRAPPC13 HIC1 TBXAS1 FGF18 WDR13 MED12L TIMCC ZMIZ2 HOXA3 MFSD6L CBL SPRY3 TEX10 RGS7 NOD2 CASKIN1 NHSL2 MRPL24 IQCN PXYLP1 RIPPLY1
ZNF24 C2orf15 LINC02914 FXYD1 C19orf48P NOL11 EGLN1 SHC1 ZNF680 NTN5 PRDM15 DACH1 RASGRF1 MOV10L1 EFS TKFC KIAA0319L THPO GCLM ZNF224 ZNF200 METTL21A NM_145665 CREB3L4 CCNK
DYNC1LI2 ECSCR ZNF141 KLHL4 C6orf15 TRMT44 SLC35A1 KBTBD12 CHST4 SHOX2 TMEM9B CIAO3 NT5DC1 SDCBP SPC24 ATL2 HMGCS1 PARP8 BYSL ABTB2 ERP44 PYDC1 MAN1A2 IFT20 CD28
WSCD2 ZNRF2 NRG1 GPR152 ZNHIT6 TMEM164 VSIG4 LDLRAD1 NPL CPLANE1 CFAP157 KDM4A C3orf18 SKAP2 ZNF75D SPATA20 RFX7 FAM149B1 SLC13A4 FBXO24 FNDC3A APBB1 GON4L CSTPP1 RSPH9
FBXO11 SPNS1 FRMD1 FBXO6 TIGIT HOMER3 LHFPL4 CIMIP2B LYSMD3 CAB39L TMTC2 SULT2B1 H2AC11 NM_001079538 ZNF668 KMT2C AFG1L CCDC54 MBP GALC TAX1BP3 PRXL2A EIF2AK1 SPANXN4 RPRM
KLF7 CCRL2 TNNI1 STK26 NEDD4 CSDC2 FHL1 TBXT TMPRSS3 MCM9 MTURN CRIM1 CRYBA2 FOLR1 TRPM8 MT4 UTP6 KYAT1 SMPX RNF167 KCNE1 PHETA2 SMIM1 VGLL4 NEURL1B
PFDN2 SCML2 OR4D11 COX7C ZC3H8 PNN CIITA CASP7 SERTAD3 KLK2 WIPF3 CD99 SP100 ATXN7L1 CIMIP4 OR51B4 SCP2D1 NUDT1 TNNT2 GAS2L2 SHISA5 TAS2R43 GUCA1A LTBP4 ANKS3
ATP6V0A4 TMEM178B CYB561 CSK GEN1 OR52B6 GSDMB ZNF142 KGD4 SLC39A9 ARHGEF37 NME2 SNAP23 BCL2A1 NT5C3A CNDP1 MDK ANXA3 KCTD3 PCDHA13 SERPINB6 DHRS11 CST4 BCAN MAP2K3
FRMD6 TREML1 SMIM29 EEF1G GNB4 SOHLH1 SET TPBG SRPRA C1RL LRRC39 ITM2B OTX1 SULT1A3 SULF2 MRPS31 HDC RANBP9 GAGE2A SLC25A34 TPBGL NOMO1 NM_001007249 CDC25A PYURF
NFIC ACSM3 TMEM200C TPRA1 SEMA4C GON7 RRP12 SMURF1 DNAJC7 RBM11

Screen: Increased resistance to drug in PANC-1, 5-fluorouracil 7.5 µM
Activation of the hit gene confers resistance to 5-FU in a PANC-1 cell background
Cells: PANC-1 (Pancreatic Cancer Cell Line)
Setup: Drug Exposure, 14 Days, 5-fluorouracil 7.5 µM
Phenotype: response to chemicals
